Set: CPC013 VCAP 24H-BRD-K63068307-10.0
Species: Homo sapiens
Database: Enrichr library LINCS L1000 Chem Pert
Set type: genes differentially expressed after treatment with a drug or compound
Resource: https://clue.io/

Up-regulated or higher (31):
AAGAB, ALG12, APOOL, ARHGEF17, AURKA, BAZ2A, BCKDK, BCL10, BET1, CAPN1, CCNA2, CD84, CDKN2D, CENPS, CRY2, DNAJC6, DPT, ETF1, GPER1, GYG2, HILPDA, HRH3, NNT, PIK3C2B, PROS1,
PTGDR, RAB27A, RPA1, TCEA2, TP53, ULK2

Down-regulated or lower (76):
- ACOT13 (acyl-CoA thioesterase 13)
- ADGRA2 (adhesion G protein-coupled receptor A2)
- AMD1 (adenosylmethionine decarboxylase 1)
- ANKRD36BP2 (ankyrin repeat domain 36B pseudogene 2)
- APEH (acylaminoacyl-peptide hydrolase)
- ARHGAP25 (Rho GTPase activating protein 25)
- ARL1 (ARF like GTPase 1)
- ATP5MJ (ATP synthase membrane subunit j)
- ATXN1 (ataxin 1)
- BAD (BCL2 associated agonist of cell death)
- BCAR3 (BCAR3 adaptor protein, NSP family member)
- BCL6 (BCL6 transcription repressor)
- BIRC5 (baculoviral IAP repeat containing 5)
- C2CD2 (C2 calcium dependent domain containing 2)
- CALM1 (calmodulin 1)
- CAT (catalase)
- CD33 (CD33 molecule)
- CDKL5 (cyclin dependent kinase like 5)
- CES3 (carboxylesterase 3)
- CGA (glycoprotein hormones, alpha polypeptide)
- CHIC2 (cysteine rich hydrophobic domain 2)
- CIAO3 (cytosolic iron-sulfur assembly component 3)
- CNIH1 (cornichon family member 1)
- CNOT4 (CCR4-NOT transcription complex subunit 4)
- CROCC (ciliary rootlet coiled-coil, rootletin)
- CYLD (CYLD lysine 63 deubiquitinase)
- DDX5 (DEAD-box helicase 5)
- DLEC1 (DLEC1 cilia and flagella associated protein)
- DUSP3 (dual specificity phosphatase 3)
- EDA2R (ectodysplasin A2 receptor)
- EED (embryonic ectoderm development)
- ERVMER34-1 (endogenous retrovirus group MER34 member 1, envelope)
- FAM50A (family with sequence similarity 50 member A)
- FBXO24 (F-box protein 24)
- FOLH1 (folate hydrolase 1)
- GABRG2 (gamma-aminobutyric acid type A receptor subunit gamma2)
- GK (glycerol kinase)
- GPX3 (glutathione peroxidase 3)
- GRK3 (G protein-coupled receptor kinase 3)
- GRN (granulin precursor)
- GUCY1A2 (guanylate cyclase 1 soluble subunit alpha 2)
- H2BC8 (H2B clustered histone 8)
- HNRNPC (heterogeneous nuclear ribonucleoprotein C)
- ITGA5 (integrin subunit alpha 5)
- ITGA6 (integrin subunit alpha 6)
- KIFBP (kinesin family binding protein)
- LAGE3 (L antigen family member 3)
- MBNL1 (muscleblind like splicing regulator 1)
- MYL9 (myosin light chain 9)
- NCK2 (NCK adaptor protein 2)
- NPEPL1 (aminopeptidase like 1)
- NR4A2 (nuclear receptor subfamily 4 group A member 2)
- NUP188 (nucleoporin 188)
- OXCT1 (3-oxoacid CoA-transferase 1)
- PKLR (pyruvate kinase L/R)
- PLXNA1 (plexin A1)
- PPP2R5D (protein phosphatase 2 regulatory subunit B'delta)
- PSME2 (proteasome activator subunit 2)
- RASGRF1 (Ras protein specific guanine nucleotide releasing factor 1)
- REEP4 (receptor accessory protein 4)
- RGS5 (regulator of G protein signaling 5)
- RPA1 (replication protein A1)
- RPL18 (ribosomal protein L18)
- RREB1 (ras responsive element binding protein 1)
- SOX11 (SRY-box transcription factor 11)
- SSTR3 (somatostatin receptor 3)
- TARBP1 (tRNA guanosine 2 -O-methyltransferase TARBP1)
- TEDC2 (tubulin epsilon and delta complex 2)
- TGFBR2 (transforming growth factor beta receptor 2)
- TIMM17B (translocase of inner mitochondrial membrane 17B)
- TM4SF1 (transmembrane 4 L six family member 1)
- ZNF783 (zinc finger protein 783)
- ZNF862 (zinc finger protein 862)
- ZNHIT2 (zinc finger HIT-type containing 2)
- ZNHIT6 (zinc finger HIT-type containing 6)
- ZSCAN12 (zinc finger and SCAN domain containing 12)
